SYMPK
Homo sapiens, CM4AI KOLF21J CRISPRi Gene Perturbation Atlas, Harmonizome

Up-regulated genes (411):
GTF2H4, DSP, STARD3, MAX, CPEB4, RAD21, MDM4, POLE2, MCM10, ZNF483, RDH11, WDR25, PLEKHB2, TRAPPC2L, HACD2, SMOX, OPA3, TSLIG2, CD47, LRFN1, MTCL3, RBP1, WDR18, SEMA3D, SURF6,
HUS1, ZNF428, KLHDC3, CAP2, POC1A, ZBED3, TMEM177, FIG4, MYO19, MED31, HSD11B2, GJC3, NDUFA1, HPS4, NTMT1, HDAC8, KIF13B, ZNF701, TSC22D3, USP18, SOBP, ZNRF2, HEXA, TMEM242, MSTO1,
PRICKLE3, ZNF439, TMED5, GMPR, CHCHD2, TRIM22, LOC102723564, SCAMP5, C2orf76, TYRO3, NCAPH, SPDYE4, NAF1, NIPSNAP3A, HIBADH, MACO1, UBE2V2, CSKMT, TGFBR2, MCM2, ERLEC1, BCL2L11, SYNJ2, DISC1, DSEL,
FYTTD1, ZNF830, NOL7, TUBGCP4, STX7, RAD51, INTS6L, GALM, USP6, ZNF592, C15orf40, HAUS8, SMG5, GTPBP2, H2BC4, LRATD2, SDR39U1, TAFA3, CHRM2, RIOX2, FAM217B, HAGH, KMT5C, NUP210, FOCAD,
THOC5, FANCM, DLG4, MEF2B, COPE, ANKLE2, ELK1, RILPL1, CCKBR, PFAS, NNAT, ATP10D, DNMBP, ANKS3, ZNF358, CCDC122, MED22, ADAMTS2, DNAJC10, KLC4, SWT1, NEB, CGN, TGS1, KAT2B,
NOL4L, BICRAL, ALKBH6, VCF2, EARS2, MCTP2, PSMB4, XKR8, AIRIM, MTR, SLC30A5, RNASET2, KPTN, ZNF491, GGPS1, SAT2, ADA2, STX5, CFAP95, SULT1A1, TC2N, MYD88, ALG5, SPOCK3, RALGAPA1,
KIAA1614, ASNSD1, TVP23C, SLC1A3, MICB, PAFAH1B3, CCDC14, NUDCD1, SP140L, MTUS1, ZNF200, SLC66A2, SLC60A2, PPP1R3B, SLC19A2, MPP7, ST8SIA2, CHST2, MRPS18C, FBXL6, FDXR, URM1, INMT, KBTBD8, PBK,
ZNF235, NSMCE4A, POMT2, SPIN3, GRIN2A, RECQL5, ITIH2, OTUD6B, TMEM140, ZSCAN25, EDC3, NAXE, BCL9L, TMEM25, ARID4A, MRPL17, THUMPD2, SHLD1, DERL1, CTSL, ABHD14A, SMAP2, GRM5, TM7SF3, RETSAT,
SAMD8, TMEM223, TSR2, DNAL1, PLCG2, COG4, PRKCQ, GRK6, CYLD, ABITRAM, DCBLD1, SKIDA1, ARHGEF9, APBA3, TMED3, ZNF250, RNF125, BLM, ZNF793, IGFBPL1, VPS11, HDAC9, KCTD14, SPINT4, FAM117A,
LRP10, ZDHHC9, POMGNT2, ADAM19, BICRA, EXD2, FLYWCH2, IRAK1, WHRN, TCAF1, CR2, CIART, GADD45A, XYLT2, KRCC1, DERL2, TMEM178A, DPP8, GPR161, ZFAND1, CYC1, NAMPT, KLHL9, DBT, FBXO16,
PRKAA1, FMO4, HADH, GDPD1, HYI, UCHL5, CTNNA2, DCAF7, FANCA, ENTREP1, DENND2A, RPP25, WDR5, RPF1, TRIM44, TMEM67, RIOK3, LOC728743, TOR3A, ABHD6, DPM1, NISCH, PCDH7, NBPF11, WDR44,
H2AC6, TBC1D22B, CLVS2, DTYMK, SETD4, MBD5, H2AC15, PARVG, PDE4B, METTL26, FHOD3, NSFL1C, SMN1, CCNK, SHCBP1, CRELD2, SYNGR2, PPP1R9A, PLK4, SLC15A3, MMP2, XPNPEP1, LRRK1, SHPK, KIF20A,
SAFB2, GNE, ICOSLG, PIGM, RFX4, RMDN3, MASTL, ZNF564, LRRC20, GTF2H3, SAXO2, ATAD1, IDH3B, ZNF100, POLR3F, FAR2, AARS2, BSDC1, COPG2, CIBAR1, SLC19A3, RAB19, ZFTA, SIRT7, GPRIN2,
ABT1, MYPOP, NUP35, SLC24A3, SLC45A4, FOXJ2, ECSIT, ST3GAL4, BCKDHA, TRMT5, INPP5D, APLF, NUCB2, RHOBTB2, ABCC8, SEMA6D, SYNDIG1, KCNH5, TMEM230, CES2, ATOSA, MAK, PAQR4, POFUT2, TACC2,
LANCL2, MAP9, ADAMTS6, ALG11, AK1, SH3GL3, ANKRD18B, ZNF276, NANOS1, NEU3, CELF1, FGFR1OP2, CCP110, ADAMTS20, ITGA2B, E2F3, CAPN7, CRLS1, TAF9, SLC5A12, QARS1, ITFG2, COPS8, SNX13, THNSL1,
RNF6, DAGLB, C9orf78, LNX1, MICA, P2RX4, H3C10, TNFRSF25, BLNK, ZNF253, VPS26C, CHODL, IGLON5, BANP, TIAL1, PHRF1, CDC50B, PGAP6, SLC25A18, RYR1, CENPM, PRR36, COQ8B, PNPLA4, ACTR1A,
PPM1K, HIPK1, LMNA, MMGT1, SCARB1, TSNARE1, RAD51D, ZNF34, TMEM53, UBB, H2AC16
